# Genes Up-Regulated In Microglia Vs Monocytes PMID28671693

Organism: Homo sapiens
Source: Enrichr library HDSigDB Human 2021
Set type: gene signatures collected for Huntington's disease research
Resource: https://www.hdinhd.org/

Genes (583):
TLR3 SH3RF3 ZNF726 SHMT1 C3 GARNL3 P3H2 ADGRG1 KAT2A ADAMTS10 ZNF852 WNT5A DLEC1 NEB RASGRF1 ZNF490 CFB DTNB PCDHGB6 FAM13A WBP2NL BMPR1A NDRG2 CCDC136 CACNB4
TTC34 PWWP3A PRAG1 CC2D2B MYORG FMNL3 LARGE1 TMEM132A CACNA1D SPP1 CD276 ZBTB12 GNG7 IVD H3C13 PLXNA3 TNFRSF11A HS3ST4 FOLR2 SLCO2B1 TRPM2 WNT2B VSIG4 MERTK ADAM28
ZNF471 FOXP2 PCDHGA7 KIF17 ACY3 NUDT12 EPB41L5 SLC29A3 HECTD2 TUBG2 NAA40 DACT3 ALPK3 ITPRIPL1 TRIM36 TMEM232 ZFYVE9 CDIN1 PTGR1 CEACAM21 ZNF483 TRMT13 ZDHHC19 ZFHX2 STARD9
KIF26B DOCK6 SLC27A5 FSCN1 ZNF160 KCNK13 TXNRD3 CDK18 KCNA6 BIN1 PROM2 PCDHGA9 FCGR1A SERPINH1 DEPTOR PROCA1 RUMY3 KCNJ5 DCST2 PPP1R3G PLXDC1 ZNF248 ZNF280B BNC2 PLXNA1
MMP14 SMARCA1 DSEL ZSCAN30 NECTIN3 CYB5R5 ZNF221 RHBDF2 ASPNAT ARMC9 TMOD1 MAP3K9 CHCHD6 ZNF846 HTRA1 P2RY12 DOC2A CRYBB1 LTC4S PCDHGA11 AZIN2 ZFP41 NFATC2 MRTFB DZIP1L
NHSL1 DENND2B CMKLR1 ARHGAP20 NPTXR MST1L GAS6 PRKN POLA2 KATNAL2 CTSF CYTL1 TBC1D16 SIRAL1 ZNF670 NXN CABYR AMOT TFCP2L1 CEP170B C1QA MYH3 DEPDC7 LRP4 A2M
ANKS3 ARMCX5-GPRASP2 SRGAP3 DTX3 BNIPL TMEM169 GASK1A NYNRIN MLXIPL THNSL1 PCED1B XYLB ZNF696 MRC1 SEMA4F MPI AXL ZNF595 GSTM2 MMACHC TENM4 ZNF691 BCO2 PTPRO GAMT
PSD DOCK3 PROCR RAD54B CCND1 CDH26 STEAP3 NEIL1 POFUT3 CDPF1 MYO7A SCN8A FAM50B ANKRD24 PLEKHA7 LRRC69 WFS1 PAK6 SLC46A1 HSD17B3 LTBP2 ARHGAP24 ZFP3 SLC7A8 SLC22A23
CDCA3 ZNF117 SRGAP1 SFXN2 TMEM156 RASGEF1C KIF3C FZD8 FCGBP GPRASP1 MRC2 SIGLEC16 RNF157 TMEM106A CYFIP1 FFAR4 SNX22 NUP62CL PCDHGA10 GAREM1 RECK ADGRG5 DIP2C HEMK2 MORC4
SPAG16 MAF ABCB4 CTTNBP2NL GDPD3 OLFML3 MAGI1 PGBD2 CACNA1A NLGN2 TRPC1 GIMAP8 RASL10A CELSR2 HAMP GRIN2D ZKSCAN7 EPB41L2 GFAP DTNA NSUN5 PLEKHB1 CNRIP1 H3C14 ASTN2
ARHGEF37 PTCH1 SLC25A23 SLC1A3 CEP41 PAQR8 PCDHGB4 ZNF385C LPIN3 RYR1 M1AP MSTO1 PCDHGC5 ACSM5 LTBP3 RUMY1 H3C15 MRO HSPA1A C1QC AARS1 DDR1 SYT17 HSPB1 INKA1
ANGPTL6 CARD11 GPR135 UNC5B EPHB3 ARL10 TRIM66 TRO LMTK3 MMP2 MEST PLCG1 SIGLEC14 CTTNBP2 TAS2R4 LRP11 WNT5B ZNF771 SUSD3 CATSPER2 RTTN PLPP7 PGM5 AKIP1 FARP1
KHDRBS3 PMS1 TDRKH ANO7 ZNF284 OLFML2B PCNX2 TMIGD3 SRGAP2 ZNF780A OSBPL6 ITGA9 AASS GPR137C HSPA1B STOML1 EMID1 PDCD1LG2 BTBD8 NSUN5P2 DAB2IP MTA3 ZNF718 COL8A2 CAPS2
MICU3 MEGF8 NBL1 ADGRF3 PCDHGB7 SLC12A5 ANKRD34A MRNIP STPG1 PIK3C2B MTUS1 AMACR RASL11B TVP23A GATM SCN1B PCDHGB2 TMEM119 SSPOP RPS6KL1 NUDT6 INTU ZNF728 RASSF8 PCDHGB8P
CECR2 PALD1 RGMB MOCOS TJP1 SYT6 EFEMP2 JAG2 MACROD2 ST6GAL1 FCGR1BP TREM2 TTC23 MAGI3 PGBD1 FSBP FOLR3 TNS2 AGAP1 OSGEPL1 MYH7B APBA1 ADAMTS13 RUMY2 LRFN3
SLC37A4 ROBO3 JAKMIP3 COL18A1 FHAD1 GSTM3 CSF1R ZNF732 CNTNAP1 IPCEF1 METTL27 CAND2 IGSF10 PAOX PSRC1 PRPF40B BDH1 SMYD4 DISP1 YY2 PLTP ZNF708 ZNF136 PPIP5K1 PRELID3A
MST1 PCDHGC4 ZNF780B ZFP28 MYO6 TTC28 MANEAL FMNL2 SOWAHD ADCY6 EMILIN1 ZKSCAN3 CAD SPNS2 ZNF112 TBC1D8B CRACDL LIPG DIP2A SPRED1 SMO APOC1 TBC1D4 SGCB DCBLD2
RGL3 CETN3 C1QB GIMAP5 CAPNS2 GAREM2 RAD52 TNFRSF25 LIPC GDF9 DLG2 ITGB5 PLVAP RUMY4 PCDH12 GAL3ST4 B4GAT1 RAB3IL1 TMEM25 SIGLEC11 STAMBPL1 SPIRE2 SLC25A4 DRC4 ZFP37
USP51 TSPAN15 TMEM117 MTCL1 RBFOX2 QPRT NOXA1 P3H4 SCIN H2BC18 PCDHGB5 ARMCX2 RAPGEF3 SGK2 ABCC4 ALDH7A1 ACKR2 TANC1 GGT7 ARHGAP22 NBEA PCDHGA6 BMP2K ASNS CCDC180
ZNF333 ZNF90 TCAF1 FHIT CX3CR1 BUB1B-PAK6 PNPLA7 NRP2 MICOS10-NBL1 ADSS1 IGF1 GPR85 SARDH NR3C2 ZNF507 MRM1 BRICD5 CD81 HCN3 SHE APOC2 GPRASP2 L3MBTL4 SIGLEC5 FRMD4A
LEAP2 GIMAP6 RASAL2 NEK10 ZNF347 TLR7 ACTL10 PDGFB AGFG2 CCDC40 NEO1 PARD3B CIT DOCK4 OBSL1 ST6GALNAC3 ZNF287 ZNF665 PDPN CLDN7 FAN1 HPGDS ZKSCAN4 MAPK10 TAL1
GPC2 SPTLC3 PLEKHG5 GPR34 LMO7 MEP1A RTKN ACVR2B LRRC20 CSGALNACT1 RGS16 RPGRIP1L MYCBPAP PPFIA3 MGAT4A ZNF354C ARRDC5 LPAR5 PLAG1 ATP7B ABLIM2 BHLHE41 APOE LRP6 DIPK1A
KCNMA1 GLDN SLC15A2 TRIM32 DACT1 ECHDC2 ANXA9 TLN2 NEIL2 PADI2 MAN1C1 GHRL GIPC3 URB1 BLNK ETV5 ZNF716 AGBL3 ENPP1 NAALADL2 GSTM4 TUSC1 UNC79 SEC16B LDHD
C1QTNF6 ALDH1L2 RAPGEF4 ZSCAN20 SEMA6C LRRK1 SLC2A5 SIGLEC10

Study: PMID:28671693
